Rimonabant (Hydrochloride)_SK-MEL-2
Homo sapiens, Harmonizome dataset Tahoe Therapeutics Tahoe 100M Perturbation Atlas

Rimonabant (Hydrochloride) perturbation in SK-MEL-2 cell line (Tahoe Therapeutics)

Set type: drug perturbation
Association: gene-drug perturbation associations by differential expression of gene following drug perturbation
Measurement: gene expression by RNA-seq

Increased expression (100):
HSPA5 HSP90AB1 VIM HSP90B1 AKAP12 NPM1 RPS3 HNRNPA2B1 CANX PGK1 XRCC6 NAMPT PTMA HNRNPU MT2A TM4SF1 ARL6IP1 SLC39A11 KDM3A GARS1 NAP1L1 UBC CTNNA1 ELL2 GBE1
HSPA8 SFTPA2 SPAG9 EIF1 NAV2 GNAI3 RPL4 PRRC2C OGA SLC25A36 PRELID2 ANLN SERPINE2 CALM2 SPTBN1 ANKRD1 MYH9 IGFN1 NUCKS1 CSDE1 ZFAND3 FMNL2 PPFIA1 SUCO LAMP2
ADAM17 TXNRD1 MKI67 NCKAP1 RNF145 RPS27A PLOD2 YWHAZ POM121 ANKRD11 SOD2 TPT1 AHNAK EGLN1 RPL3 SERINC1 RPL14 MSI2 ESYT2 ST13 MAP2K1 TPM3 TNIP1 ZNF292 TRIM33
IFRD1 CEP250 HNRNPR EIF3A ABI1 RPL17-C18orf32 ANXA2 RPL23 AFF1 HMGB2 ATP13A3 OGT TPX2 HIF1A PJA2 BTAF1 HELZ HNRNPH1 ST3GAL6 CTTN SET TOP2B EIF4H CALU STAT1

Decreased expression (100):
- FN1 (fibronectin 1)
- IMMP2L (inner mitochondrial membrane peptidase subunit 2)
- NRG3 (neuregulin 3)
- LSAMP (limbic system associated membrane protein)
- NLGN1 (neuroligin 1)
- PHLDA1 (pleckstrin homology like domain family A member 1)
- FMN1 (formin 1)
- POTEF (POTE ankyrin domain family member F)
- GAPDH (glyceraldehyde-3-phosphate dehydrogenase)
- RPL35A (ribosomal protein L35a)
- LINGO2 (leucine rich repeat and Ig domain containing 2)
- LOC112694756 (uncharaterized LOC112694756)
- RAB7A (RAB7A, member RAS oncogene family)
- SERPINA3 (serpin family A member 3)
- TOB2 (transducer of ERBB2, 2)
- LINC02798 (long independently transcribed non-coding RNA 2798)
- AKAP9 (A-kinase anchoring protein 9)
- SOX6 (SRY-box transcription factor 6)
- DST (dystonin)
- ZCCHC7 (zinc finger CCHC-type containing 7)
- HMGA1 (high mobility group AT-hook 1)
- ZBTB20 (zinc finger and BTB domain containing 20)
- GOLGB1 (golgin B1)
- TIMP2 (TIMP metallopeptidase inhibitor 2)
- IGFBP3 (insulin like growth factor binding protein 3)
- CHST11 (carbohydrate sulfotransferase 11)
- CYB5R3 (cytochrome b5 reductase 3)
- MACROD2 (mono-ADP ribosylhydrolase 2)
- LDLRAD3 (low density lipoprotein receptor class A domain containing 3)
- HDAC9 (histone deacetylase 9)
- MAML3 (mastermind like transcriptional coactivator 3)
- TOR1AIP2 (torsin 1A interacting protein 2)
- ARID1B (AT-rich interaction domain 1B)
- P4HB (prolyl 4-hydroxylase subunit beta)
- ANKRD17 (ankyrin repeat domain 17)
- LPP (LIM domain containing preferred translocation partner in lipoma)
- RAD51B (RAD51 paralog B)
- RUNX1 (RUNX family transcription factor 1)
- BPTF (bromodomain PHD finger transcription factor)
- CDK6 (cyclin dependent kinase 6)
- ACTG1 (actin gamma 1)
- GPHN (gephyrin)
- RNF213 (ring finger protein 213)
- TAPBP (TAP binding protein)
- GRIK5 (glutamate ionotropic receptor kainate type subunit 5)
- FRMD4A (FERM domain containing 4A)
- WNT2B (Wnt family member 2B)
- EIF2AK2 (eukaryotic translation initiation factor 2 alpha kinase 2)
- IGF2BP2 (insulin like growth factor 2 mRNA binding protein 2)
- TAS2R14 (taste 2 receptor member 14)
- IQCJ-SCHIP1 (IQCJ-SCHIP1 readthrough)
- BICD1 (BICD cargo adaptor 1)
- FRMD5 (FERM domain containing 5)
- SP100 (SP100 nuclear body protein)
- ERBIN (erbb2 interacting protein)
- WDR27 (WD repeat domain 27)
- EHBP1 (EH domain binding protein 1)
- OPHN1 (oligophrenin 1)
- EXOC4 (exocyst complex component 4)
- TUT4 (terminal uridylyl transferase 4)
- CUX1 (cut like homeobox 1)
- PTPRG (protein tyrosine phosphatase receptor type G)
- EGR1 (early growth response 1)
- VDAC1 (voltage dependent anion channel 1)
- ZNF644 (zinc finger protein 644)
- SHISA5 (shisa family member 5)
- SVIL (supervillin)
- MAML2 (mastermind like transcriptional coactivator 2)
- TIAM2 (TIAM Rac1 associated GEF 2)
- INTS6 (integrator complex subunit 6)
- HIRA (histone cell cycle regulator)
- ENO2 (enolase 2)
- CTSD (cathepsin D)
- COMMD10 (COMM domain containing 10)
- REV3L (REV3 like, DNA directed polymerase zeta catalytic subunit)
- L3MBTL4 (L3MBTL histone methyl-lysine binding protein 4)
- LGALS3BP (galectin 3 binding protein)
- CDK13 (cyclin dependent kinase 13)
- NDRG1 (N-myc downstream regulated 1)
- TMTC2 (transmembrane O-mannosyltransferase targeting cadherins 2)
- FGGY (FGGY carbohydrate kinase domain containing)
- FARP2 (FERM, ARH/RhoGEF and pleckstrin domain protein 2)
- SKIL (SKI like proto-oncogene)
- ARIH1 (ariadne RBR E3 ubiquitin protein ligase 1)
- ZSWIM6 (zinc finger SWIM-type containing 6)
- SOX10 (SRY-box transcription factor 10)
- CADM1 (cell adhesion molecule 1)
- RPTOR (regulatory associated protein of MTOR complex 1)
- SCFD1 (sec1 family domain containing 1)
- SOX5 (SRY-box transcription factor 5)
- GPATCH2L (G-patch domain containing 2 like)
- ENTHD1 (ENTH domain containing 1)
- KPNB1 (karyopherin subunit beta 1)
- PAX3 (paired box 3)
- KRIT1 (KRIT1 ankyrin repeat containing)
- NKTR (natural killer cell triggering receptor)
- AGO3 (argonaute RISC catalytic component 3)
- ULK4 (unc-51 like kinase 4)
- KIF5C (kinesin family member 5C)
- PRKD1 (protein kinase D1)
